Set: BRD-K63263229
Species: Homo sapiens
Database: Harmonizome dataset LINCS L1000 CMAP Chemical Perturbation Consensus Signatures
Set type: small molecule perturbation
Association: gene-small molecule associations by differential expression of gene following small molecule perturbation
Measurement: gene expression by L1000 assay

Increased expression (77):
CHN1, KIF14, TARBP1, TNFSF12, ELAVL2, CENPF, SV2B, ICAM1, STX1A, KCNAB2, SLC17A7, DNA2, HSPD1, TNK1, SNX10, SLC17A6, MAN2B1, NIPBL, OR52A1, CTAGE9, ASPM, FOXRED2, SNAP25, CCNB1IP1, KIF5A,
RPA3, CD82, CD83, GRB7, CAMK2A, CYP27A1, SLC25A6, RNF167, P2RY13, LGI1, ZNF232, PRDX2, DZIP3, SHANK2, SYN1, USP34, KIF21B, CLEC1A, HJURP, GNG3, DNAJA1, CHST1, RABGAP1, SYNJ1, CACNG3,
CTNNBIP1, CD40LG, MARCHF6, ASAP1, RPRD2, TPR, EFR3B, MMP13, KALRN, MCCC2, RAB14, CENPA, RAMP3, ZNF395, HECW1, BORA, RAC2, RAB6B, ATRX, PCSK2, ELAVL4, COPA, HINT1, IFNA21, STAM,
PEX19, SH3BP1

Decreased expression (117):
ETV2, KIF26B, NRAP, NSDHL, P2RX6, PRDM12, TNFRSF21, COX6A2, ERG28, CD79B, ZNF185, PLA2G15, SLC26A1, CRACDL, DGCR6L, ADRA1B, CCDC106, ADAM3A, ARHGAP6, FGF8, POU3F4, CRYBG2, RHOBTB1, INSIG1, KRT3,
SOX1, LBX1, DPEP1, SLC9A2, RAB40A, TXNDC9, RHCG, NMUR1, SLC5A12, NR5A1, BRDT, IFT140, MYLK3, GALR2, JPH3, SEMG2, SEMA3D, HOXD12, MYH6, SPATA31F2P, STAG3, DDC, TRIM15, RNF8, AKAP4,
PANX1, PRDM9, ATP1B4, PKD2L2, ANKRD7, MVD, MYH2, IMPG1, CDKL1, PDIA2, POU4F3, H2AC18, VPREB3, H1-5, H1-1, GDF11, NKX3-2, RDH11, SYNPO2L, RAD21L1, MYH7, LAMB4, P4HA2, OPRM1, RS1,
FCRL2, CLSTN2, MNAT1, SSTR5, PFKM, FOXB1, CRCT1, ASCL2, RAD51B, KCNF1, FGF3, NEUROG3, CDC25B, PPP2R3B, MYOZ2, RAB27B, ZNF132, PAQR5, MSMO1, GPR85, ZMPSTE24, SGCA, CACNA1H, CABP2, CA12,
WNT6, FDFT1, SC5D, TSKS, TEX13A, TSSK2, GPR68, CCDC198, TMEM40, GPR6, ZNF410, ACAT2, DNALI1, MGAT2, CBARP, PCCA, GUCA1B
